GSE226285 3 V 1 GLUTATHIONE HUMAN
Homo sapiens, Enrichr library RummaGEO DrugPerturbations 2025

Study: GSE226285
Set type: genes differentially expressed after treatment with a drug or compound
Resource: https://rummageo.com/

Up-regulated or higher (531):
BEST4, DNAH12, B4GAT1, ATP6AP2, PDIA6, PLK5, RPL39, GUCD1, RFXAP, ZFP30, RTL1, NKAIN3, RTL8B, LFNG, SBF1, VASH2, ZNF483, APLP2, RTN4R, TCF7, IGDCC4, IGSF3, SLC71A2, MYH15, CAPRIN2,
SCAMP5, CFAP44, C12orf75, FUT8, S1PR3, PLB1, RASGRP4, LYNX1, KCNK6, HMX2, GSK3B, SPATA12, DRAXIN, ARSD, ARSI, LAMC3, BAHCC1, PHF13, PLCG1, PLEKHG4B, PIEZO1, RASSF10, PCDHGB3, TBC1D7, SLC10A4,
KATNAL1, TSTD1, CAPN7, EXD2, ARRDC1, SLC31A1, SORCS2, DNAH5, BEGAIN, TBC1D2B, TNNC1, UBTD2, MEGF9, PCDHA2, SPATA31G1, NOTCH3, UGT1A5, APLNR, MYB, IGFBP7, IL1R1, DYNC1I2, P2RY6, FAM114A1, SLC22A3,
MAGEH1, ZBED8, TSPAN9, SLCO1A2, CXCR1, SYTL2, MXD4, PTPRB, AGAP1, CXXC1, ZNF792, AXIN2, DUSP22, ITM2B, NPPC, SSMEM1, THBD, NTAN1, ATP13A2, EFCAB12, CLMP, GBGT1, KDELR3, HTRA1, PCDHGB1,
TRIB1, COL4A6, RLN2, AQP6, MROH2A, PROP1, CTNNB1, NHLRC1, ACKR3, CYB561, TAS2R9, AMIGO2, TRPA1, TSPAN6, GLCE, RGS3, HNF1A, SNX29, TMEM38A, NDRG4, PCDHA4, PRR29, ELMOD2, ZNF607, POGLUT3,
PLEK2, PYCARD, LMTK2, TSPAN18, DNASE2B, DZIP1L, FAT2, ANK1, TP53I3, PODXL, MAGED4, PON2, AK8, TNFSF9, VTCN1, SEC14L1, GRB14, SPCS3, P3H3, HOXA11, KISS1R, NANOGP8, FLOT2, MARCKSL1, CDC50A,
PCNA, BMP1, HRNR, PLAA, SLC47A1, FAM185A, IER5L, SFXN5, CHST14, PPM1M, PLXNA3, SHC3, CIBAR1, RGS12, DEPDC5, BCHE, SHANK3, PGM1, PGAP3, GALNT6, TMEM154, MYO9B, RNASET2, PLXNA4, MINPP1,
MEGF8, PXYLP1, HOXD10, PCDHGC3, ZFYVE26, CALM3, SPTBN2, HAS2, USP35, MFAP3L, IDNK, HYAL2, MN1, ZIC1, IGF1R, RTN4RL1, ZNF785, ASTN2, KAT14, LHPP, PLOD1, RYR1, PCDHB5, GALNT5, NIBAN2,
POU2AF2, CAMK2A, RHBDL3, SMARCAL1, ERMP1, PIP4K2B, NOTCH1, CHP2, IL31RA, PARD3, MS4A1, ENTPD1, SELENOW, PNMA8C, FA2H, ZFP14, RAET1G, GRIP2, PTPRN, SLC16A3, NOD1, MGAT5B, ACSL5, CRMP1, SLC13A3,
TNS1, NTF4, SLC17A3, DCBLD1, MGST2, ANKRD9, TIPE3, DCAKD, CIB2, RAB20, PDCD1LG2, VCAN, PCDHGA4, CD46, TEX12, ARSL, ALDH3A2, NHSL2, LARGE1, CLDN2, ADPRH, KCNN4, FPGS, ATP8B2, SFXN3,
HSPB7, PTK7, LRP11, SUSD4, TTF2, SPECC1, EPHB2, NPTXR, PRAC2, TNS4, PAQR9, C1D, GATM, NAV1, CUBN, ZC3HAV1, CANT1, PRAME, CTDSPL, DCLK1, PPP4C, BMP10, CALR, PCGF6, FZD5,
IGFL3, SPAM1, CPM, FAM151A, BCL11B, ERV3-1, RETREG2, PLIN3, ADAM19, MEST, TINCR, MAP6, RASA3, PROKR1, SEPTIN4, PCDHGA2, EEPD1, BEAN1, NID1, KCNC4, ANKDD1B, RTF1, MIEF2, FRMD4A, PNMA8A,
PLXND1, VPS11, NRP2, APPL2, SSH2, LRRN2, WDR81, FAM174B, STOX2, STRIP2, SP9, TNN, NAB1, CAPN13, TARBP1, FSTL4, PDIA4, HGSNAT, NKD1, MYZAP, HOXB6, PTPN3, GPR137B, BCL2L11, ZMAT3,
FIBCD1, TMSB4X, FBXO10, AREL1, TOR1B, SLC2A14, PLEKHF1, ENDOD1, ITGAV, FLII, ANKFY1, TTYH3, LGALS7B, ARL4C, PLPPR3, IFI27L1, PERP, LRIT1, GSN, SPACA3, COL18A1, SOCS1, APBB1IP, FKBP7, SCGB1D1,
MARCHF10, HSD3B7, SHROOM2, PCTP, RNF43, MKNK1, SDC1, C17orf78, GM2A, PHTF1, EXT2, AKR1C3, LHX1, VANGL1, TCIRG1, LAYN, ALOX12, SPOCK1, P4HA2, PCDHGB5, ZNF117, CIMAP2, ENTHD1, EFCAB14, B3GAT3,
PCDHGA9, HSPA12A, PDIA3, MED24, FNDC1, DCHS1, C1GALT1C1, CTSF, NKAIN4, FUT4, SLC16A11, EDARADD, GRK4, HSD17B6, JARID2, LRP3, DPY19L1, TGFBR1, TTC7A, CERCAM, AP4B1, PCNX3, NELFB, SFRP5, CREG2,
CHURC1, CCNG1, CBR3, PRSS21, FBLN5, AKR1C1, ZNF503, TSPAN3, CCDC180, FASN, SEPTIN1, EXTL3, GPR150, PRTG, VMP1, DSC3, ADAMTS15, THAP11, MRAS, PIK3R3, NECTIN1, CTSH, FNDC4, PLBD1, TSC1,
SEPTIN11, ANXA6, PRMT2, SNN, FBXO33, DKK3, REEP3, PCDHB2, PRR5L, GAL3ST4, CTNNBIP1, SHISA8, FAM78A, SCN1B, MT1A, SUSD1, LDLRAD4, COCH, ADAMTS9, KCNJ6, TVP23C-CDRT4, MORC4, GALNT3, RFTN2, PCDHGB4,
ABCC5, RAB42, TPH1, IGSF9, RIMBP3, ADAMTS7, HEATR9, CARD11, ZFP36L2, HS1BP3, DGCR2, EIF5AL1, GLIPR1, DAB2IP, PMEPA1, RCAN3, EXTL2, RFTN1, GNA12, AMDHD2, ADGRV1, MAN1B1, DPY19L4, FSTL1, WIPF1,
RASGRF1, PABPN1L, TAS2R4, DOCK9, GOLM1, JCAD, SLC22A17, PRODH, NR5A1, C1QTNF6, SPARC, SH2D7, IL11RA, TRIM32, KIF3C, GALNT15, TMEM171, KCNMA1, HPGD, LTBP3, SDC3, SNX30, SBDS, IGF2, C8orf74,
PCDHA5, SUSD3, TMEM92, TRIM24, NIPAL4, ZFP92, GPC1, MBOAT2, CRX, C5orf15, EHMT1, GNG2, MFGE8, HTATIP2, SESTD1, OLFM1, RSPO3, DENND2B, PYROXD2, PCDH12, PHETA1, PNMA5, SYT13, MARCOL, ZNF382,
SPINK6, RETREG1, GSTO1, TET1, HIBCH, GVQW3

Down-regulated or lower (966):
VGF, RIC1, CRIP2, H3-3B, ALDH3B1, MEF2A, RPF1, EML5, GRPEL2, PPP1R13B, MBD1, CSRNP1, HCCS, SPSB2, PARD3B, TBC1D9, NOAZFP, RNF13, GGNBP2, PYCR2, FLOT1, SENP2, SRFBP1, ODR4, SLC3A2,
LDHD, CHIC2, DENND4B, RRN3, GRIK5, MEF2D, SLC16A8, INPP4B, TASOR, SPOP, AEBP2, ETS1, ZNF449, USP6NL, ZNF280C, USP2, SOCS3, ZNF768, PPP3CA, SEMA3E, RAB30, ATAD1, GPRC5B, UGCG, RARA,
GLIS2, TAF2, CSTF1, PHYKPL, MGLL, SLC8A1, THSD7A, KIF21A, CNPPD1, PROSER2, PLCB4, GFPT1, ASNS, FHIP2A, PPTC7, BCL2, SNTB1, PLAGL1, COPZ1, MAGEA6, RCAN1, GHR, NARS1, PHF6, TUBE1,
KCTD9, CNKSR3, PIGP, OXNAD1, AJUBA, FLYWCH2, EAF1, USP42, CEBPG, PIBF1, CHD1, ZXDB, IQCN, ASF1A, STK40, WAC, SHPRH, NFXL1, ATAD2B, KAT6A, LHX8, DPH5, ASB8, ANAPC16, LRRC8D,
SLC39A9, PTPRD, KMT2E, RASSF8, CNOT10, ALX1, FAM220A, AKIRIN2, ARL13B, TXNIP, TLCD2, MYSM1, CREBBP, NPNT, ARMCX5, ZNF787, ARF4, ZNF48, BCDIN3D, LNX2, ARRDC4, ANKRD28, INAFM1, FIP1L1, BAIAP2L2,
DNTTIP1, NSD1, SNAPC5, WASF1, ZNF791, ZNF764, CLDN1, CUX1, SUPT20H, NGDN, ZNF329, TFE3, SIRT1, SLC16A7, PFDN2, DGKH, PDE7B, GJB6, TRAPPC11, ZC3H11A, PPARG, GATAD1, CARM1, ZNF639, CIAO2A,
BET1L, SLC35A1, MAIP1, NOCT, SHMT2, SMARCD3, EP300, RP9, CCNB1IP1, SMIM15, SF3A1, GARS1, KCMF1, DUS2, SLC6A15, PYCR1, BNIP1, PAFAH2, DPF2, TULP3, MTSS2, CDKL5, RHOBTB3, UBE2K, STPG1,
HIF1A, AAGAB, KLK14, RNF214, SOBP, TAX1BP1, SNW1, HSBP1L1, C3orf38, PPP2CA, POLK, AASDH, DNAJC6, RNF41, ZNF804A, RTN3, SLC39A14, SNAPC1, UVSSA, PPP4R3B, WNT5A, FEM1C, TMEM86A, DDX59, ZNF317,
PLEKHG4, ASAH2B, BCL2L2, ABRAXAS2, ZNF280D, CCDC9, WWC3, OTUD6B, XPO6, LATS2, KIFC3, CFAP418, GABRA3, MUC3B, EIF4G3, CTIF, MARS1, ADAM9, POLR3D, NEBL, PBX1, SPRED2, BICRA, DAPL1, TRIP11,
DDX19B, FZD9, FBLIM1, WIPF2, RNF180, FLAD1, MTMR10, PELO, RBMS2, FAM199X, ZC2HC1A, ANGEL1, ALKBH3, ZNF205, F5, GTF2F1, LDAH, ZNF37A, LTB4R, AARS1, SLC38A1, ATP2A2, TRAPPC2, ADAM15, PCDHB11,
AGR2, NAT9, SYDE2, GOLGA4, RAB3GAP1, ZNF652, LYSMD3, CD2AP, RAP2C, SRSF4, NR0B1, ZNF766, SMARCAD1, MAL2, TXNL4B, ZKSCAN2, MORC2, MECR, ACAD11, CDH11, PUS7L, NHERF2, GPANK1, ZNF875, DNAJA3,
SPATA2L, SFSWAP, MAP9, GATA3, LRRN3, NRCAM, SLC25A33, SLC1A5, MSL2, ZNF12, MBD4, TRIM39, GOLGA8A, EPHA5, DCUN1D1, PRDM13, RANBP9, TRIP6, GLIS3, STIM1, TMEM192, SMG1, MAPK6, CLCN3, SAMD5,
ZNF674, MTOR, PTPRG, CT45A10, TRIM41, CDC73, H3C7, TCEAL8, PHLPP1, ARID4B, PPARGC1A, IKZF2, STAC, INTS13, FAT4, SMIM11, GTPBP10, BCAN, OSGIN2, TFAP2C, ASH1L, SGTB, YDJC, SH3RF1, ARX,
PHYHIPL, DMWD, VPS37A, TMEM167A, PRKCI, ZNF184, PRKAB1, WWC1, ZNF721, RAB23, RNF187, CDK20, VPS28, CCNJ, OTUD7B, OR11H2, PYROXD1, R3HCC1L, MITF, STK32C, POGZ, ZBTB41, DCUN1D4, SDC2, PPP2R2A,
RECQL5, GPBP1, SOCS4, TIMM17B, RIOX2, ZNF136, SYNJ1, TMEM184A, RND3, FAM24B, RUSC2, UPF2, GFER, BMPR1B, PLCXD3, PNPLA2, PHF8, CITED2, PPP1R8, MBNL1, NTN4, SLX4IP, ZBTB17, MED18, VSIR,
EPRS1, ELP3, TSC22D2, STAT5B, FAM53C, SCMH1, CCN2, SOX6, TRMT61B, CS, NXNL2, FKTN, PPP3CC, MDM4, ZNF548, INO80, PGM5, KLC3, ZHX1, LOC102724560, KCNQ3, RHEB, PPM1L, ARL2BP, LONP1,
SAMD4A, NUAK2, PRELID3A, HAX1, TDP2, MNAT1, HDIP1, ACOT13, CNOT6, WDR64, PYGB, OTUD4, ZBTB21, C1orf116, CDIPT, GDAP2, CCNJL, CFAP20, RCHY1, NECAP1, DAGLB, ZNF121, CPEB4, ANKS1B, TIGD2,
TMED8, GPRC5A, PIP4K2A, RBAK-RBAKDN, AFF4, PFKFB2, PIP5K1A, TMEM178B, LRRC8B, GATA6, MTMR6, SPNS3, TUFT1, SLC35A3, ZIM3, BZW2, ZBED3, DNAH11, MARVELD2, VPS72, ETNK1, WAPL, RSL1D1, IRF2BP1, SPHK2,
YTHDC1, ATXN2, KDM4C, SMG9, NR3C2, EIF1, DDX10, STC2, ITSN1, STON2, CLIP1, WHR1, RAPH1, MAPKAPK3, TMX3, OGT, DSTYK, WDR17, AAK1, BDNF, NKAP, ZNF532, MAP3K9, PRKCH, ZNF397,
UGP2, CGRRF1, KLF16, BTBD3, HKDC1, GIN1, PKN2, LEMD2, MAP3K5, CHIC1, ZBTB8A, TSEN15, NPRL3, XPOT, RAB3IP, PDE3A, CGN, SERTAD2, ZNF460, PYGO2, KLHDC10, IBTK, METTL18, LRIF1, PPP1R37,
CLIP4, ZCCHC7, FAM135A, TACC1, PDPK1, EXOG, APBB2, C6orf89, CYP1A1, CBY1, NR2E3, ZNF280B, BRD4, AKTIP, CLASRP, SLC35F6, GDNF, TIMM9, TRIM26, ZNF134, ABI2, UPF3B, RAB28, UBE2D3, ELOVL4,
CAAP1, CIAO3, SMG5, FRMD3, AMMECR1L, ZNF569, GP6, FOXJ2, PRKCE, CHMP4B, MAP1LC3B, FIGN, TES, FOSL2, RAB11FIP2, CFH, TNRC6C, MIER3, NKIRAS2, HEY2, POLR3E, BRF2, DVL1, LONRF3, RHOB,
HIPK1, SLC25A25, PSAT1, OXSM, CDC42EP1, GSE1, ERP29, TMEM106B, DESI2, ZNF419, RRAS2, ERICH2, CDK7, GOLT1A, ELK4, CFAP97, ZNF227, SMG7, SLC49A4, ZC3H7B, PKP3, FBXO42, PHGDH, ARHGAP39, LCORL,
NFE2L2, H2AC7, SYNPO2, RAB39B, MECOM, PTP4A1, RC3H2, HSPA9, RTF2, ZFPM1, PM20D1, KRT80, ARSJ, DDX56, SCAF11, TRIB3, RNF133, BCAT1, WASHC1, MCCC1, SPATS2, CCNT1, ARHGAP9, ZNF805, ABCB1,
MEX3C, TLE4, AHR, YY1AP1, GFRA1, AVPI1, USP47, FXR2, SMNDC1, DUSP8, DUSP12, GRK2, ANO6, NBPF11, ADGRL2, ZNF550, CREB1, A1CF, ZNF879, GGPS1, FGD4, TBC1D30, TNPO2, ZNF598, PRG2,
NSMCE3, SARS1, ZNF77, TAF1, EML4, MPC2, OSER1, TMEM79, SMAP1, PIGA, ZNF777, HCN4, VAV1, TSPAN7, ARFGAP2, ZNF263, NIPBL, SLC9A1, RIMOC1, TUT7, COQ8B, TRUB1, CDKN2AIP, GTF2E1, PHF21B,
PHACTR2, PPP6C, JMJD1C, TSTD2, PTPRQ, PTP4A2, UGT1A7, ATP8B1, OCLN, PARD6B, CEP95, PPP1R15B, ARID1A, SUPV3L1, NSUN5, FAM193A, STEEP1, FOXO3B, MBTPS2, FAM133B, NHSL1, H2BC4, HSD17B4, PAWR, PPP1R15A,
C1GALT1, ZNF496, MRPS31, COASY, FOXA1, DEPTOR, ZMYM5, SNRPA, PGGT1B, PDHX, ZNF672, PLS1, IMPA1, ZNF670, SMIM13, EIF2S2, PDSS2, PRKAA1, TENT5B, RYBP, EBF3, UIMC1, NALF2, XAGE2, MRPS10,
HS6ST2, SLFNL1, SLC27A2, AGFG1, LARP4, U2SURP, ZBTB48, NDNF, ZNF584, AP1B1, TBC1D15, SETD5, HELZ, PRMT3, RIMS2, UGT8, MUSK, ATXN1L, ARFRP1, PRELID3B, PPP1R12A, ECI1, ITPK1, THOC7, PAN3,
AKIP1, SASH1, MOB4, GPR63, RHBDF1, ZNF229, FEM1B, NMD3, ZSCAN32, TCEA1, SEC63, RELA, TRAPPC6B, MARK1, PLEKHA2, DAAM1, CYP4F11, TMEM39B, BRD10, ARPIN-AP3S2, MED19, TAF3, ZNF706, NIBAN1, NKX2-5,
RDH13, SPAG1, ZRANB2, SYBU, ZNF146, COX19, TARS1, ST20-MTHFS, GADD45A, TUG1, ZNG1E, CA13, GSPT2, RO60, SUDS3, HOMER1, REPS1, LTAP1, SESN3, ASCC1, ZNF322, NFKBIL1, RBM27, FOXN3, ZNF518A,
ANKRD2, MED10, YARS1, ARIH1, CHTOP, MOB1B, TPD52L1, COMMD3-BMI1, PPIL4, POLR3C, ZNF140, LARP1B, ZKSCAN8, GPD2, LIMD1, MED29, KMT2D, LRRC37A2, MAP3K2, GUCY1A2, ZNF770, REST, PPCDC, SPRY2, ATP2B1,
GRIN2B, USP53, CREB5, LIN7A, CLTB, YAF2, TRIM37, TINAGL1, PAK1IP1, FCMR, PRR7, UBE2M, RAB33B, CHD7, KLHL8, RSL24D1, ADM, LIMCH1, METTL15, AREG, ERCC6, RADX, CWC22, TJAP1, NSUN4,
EMC4, GON4L, ZNF148, PLRG1, ZNF14, ZNF343, GTF2H3, RNF166, ABL2, BMAL1, ABHD4, LIF, LIN37, UPP1, ZFP91, SAGE1, ZDHHC9, NDFIP2, MTHFD1L, BDP1, PRKACB, GPATCH2, GHITM, LGALSL, SYT1,
UBLCP1, ZXDA, CCNH, GART, COX7A2L, ZCCHC8, TLCD1, ITGBL1, PRKD1, SLC7A1, NAPG, PICK1, JUN, SLC1A3, TBPL1, DYRK2, DUSP6, TLCD5, EIF4EBP1, SINHCAF, SYNGAP1, IFT52, POLR2A, WWC2, LETM2,
H1-6, TAF1A, PHF20L1, CPNE8, RPP38, ZNRF2, EYA4, ZNF699, PHLDB2, KCNH8, NFIB, NOB1, ARHGAP35, OSBPL11, ATG12, AMPD2, C10orf88, FKBP5, ELOVL1, TMEM242, CDK11A, ADAT2, GTF2H5, SBNO2, WASF2,
EBAG9, PCLO, RAD23A, SH3D19, TIPRL, ADNP2, RAB32, SYNPO, SDHC, CACUL1, TESK1, ZMYM4, ZNF621, TJP1, ATG101, EPHA2, MED16, KLHL20, TGFBR2, ARRB2, RXRB, TBC1D20, SP4, RAB18, LINC02210-CRHR1,
SHH, HOXC13, TRPS1, USP8, MBD6, ZNF462, YJU2B, AFAP1, SNX24, LITAF, OGA, ANKRD33B, BEX2, TMCC2, TIMM44, SDE2, PPM1B, NAXD, PRNP, PLEKHG3, ZNF354A, ATXN2L, ETF1, STRN4, NOC3L,
AKAP11, BFAR, SUB1, HAO1, TATDN1, MYNN, MIOS, SVEP1, GOLGA8F, PPFIBP2, MAFK, DCTN4, FAM131C, DLC1, PARP16, MAGEA3
